# c-Kit-IN-1_KATO III

Organism: Homo sapiens
Source: Harmonizome dataset Tahoe Therapeutics Tahoe 100M Perturbation Atlas
Set type: drug perturbation
Association: gene-drug perturbation associations by differential expression of gene following drug perturbation
Measurement: gene expression by RNA-seq

c-Kit-IN-1 perturbation in KATO III cell line (Tahoe Therapeutics)

Increased expression (100):
HSP90AB1, GMDS, FNDC3B, FRMD5, CMIP, EXT1, GOLGA4, IL1RAP, MYH9, MACC1, CTNNB1, ZFAND3, FNIP1, IARS1, SND1, KLHL29, HSPA8, GARS1, SPAG9, PLEC, TRIO, EIF4A2, DST, MBNL1, LRPPRC,
HSP90AA1, HSPA9, GRB10, PMM2, CLTC, COG5, TAF1D, VEGFA, TSC22D2, AGAP1, EEF2, NUP58, PRELID2, PRAG1, OGT, RAB6A, HSPD1, HUWE1, ZNF292, NBAS, AKAP13, LPP, CASK, PCBP2, CTNNA1,
EEF1A1, ATP2B1, ARCN1, SLC2A1, PTK2, NPM1, ANO6, RAB7A, HKDC1, HNRNPA1, COPG1, AHR, CCNY, AVL9, CREB5, SRRM2, NF1, CNOT1, WDR43, ANKRD10, RUNX1, RASEF, YEATS2, LRBA, EIF4G1,
RALGAPA2, BACE2, USP34, KMT2C, TFRC, RNGTT, PICALM, ITCH, COPA, RTN4, XKR6, SIK3, C1GALT1, PABPC1, BTAF1, FAM219A, PTPRG, FHIP1A, CPEB4, SLTM, CXCL8, HNRNPDL, KIF16B, SAMD12, CANX

Decreased expression (100):
TMSB10, GAPDH, NPSR1, PTMA, TPT1, FTL, HSP90B1, S100A6, B2M, AGR2, RPL35A, S100A10, GPRC5A, CEACAM5, HSPA5, RPLP1, RPS6, RPS19, MAML2, CEACAM6, S100P, IFI27, TAX1BP1, EIF1, KRT18,
RPL23, S100A9, RPS8, RPS21, RPS25, IFI6, KRT19, HLA-A, PPDPF, AKAP9, S100A11, RPL34, RPL19, RPS29, SCD, YWHAB, EZR, MYL12B, KRT8, CEMIP, TMEM123, LMO7, HLA-E, TPM4, TMC5,
IFITM3, GSTP1, H1-0, RPS24, RPL37A, HLA-B, RPS3, CHCHD2, RPL38, SLC38A2, RPL8, ATP1B1, RPLP2, PSMA7, LOC102724023, RPL26, RPL28, RB1CC1, IFITM1, PPIB, SLC38A1, KLK10, RPL36A, MYL12A, LMNA,
RPS27A, TM4SF1, RPS11, DEK, ARL6IP1, H3-3B, RPS16, TFF2, HMGB1, FDFT1, LIMA1, COXFA4, ABCC3, RPS27, ITGA6, SERF2, ZFP36L2, PKM, RPL9, CD55, KLHL24, UBB, EPB41L1, JUP, CCND1
